Organism: Homo sapiens
Source: Enrichr library LINCS L1000 Chem Pert
Set type: genes differentially expressed after treatment with a drug or compound
Resource: https://clue.io/

Up-regulated or higher (15):
- ACSBG1 (acyl-CoA synthetase bubblegum family member 1)
- ATP2A3 (ATPase sarcoplasmic/endoplasmic reticulum Ca2+ transporting 3)
- BATF (basic leucine zipper ATF-like transcription factor)
- C5 (complement C5)
- CACNA1D (calcium voltage-gated channel subunit alpha1 D)
- CBFA2T2 (CBFA2/RUNX1 partner transcriptional co-repressor 2)
- CLEC16A (C-type lectin domain containing 16A)
- DSG2 (desmoglein 2)
- EP400 (E1A binding protein p400)
- ERLIN1 (ER lipid raft associated 1)
- MELK (maternal embryonic leucine zipper kinase)
- MVB12B (multivesicular body subunit 12B)
- NMT1 (N-myristoyltransferase 1)
- PHGDH (phosphoglycerate dehydrogenase)
- SH3BP5 (SH3 domain binding protein 5)

Down-regulated or lower (25):
ALDH4A1, RPA1, ALG12, ATP6V0A1, LRPAP1, EHD3, CREM, CAPN10, ADA, CRYZ, RREB1, HTR5A, ATP6V0E1, LRP3, IGFALS, FAM234B, COL4A3, ENPP1, WNT7A, WSB2, ARL6IP4, REEP4, IL16, CDK1, NPEPL1

Gene set: CPC016 HT29 6H-devazepide-10.0
